CPC001 PC3 6H-digoxin-10.0
Homo sapiens, Enrichr library LINCS L1000 Chem Pert

Set type: genes differentially expressed after treatment with a drug or compound
Resource: https://clue.io/

Up-regulated or higher (113):
AASS ABCD3 ABHD2 ACAP1 ACSF2 AGO2 AMDHD2 AP2S1 APOE APOOL AQP1 ARHGAP28 ARID5B ART1 ASPA ATF1 ATP11A ATP1A1 ATP5F1D ATXN10 AURKA BCL6 C11orf71 CACNG5 CAPN10
CARMIL1 CCDC59 CCNC CCND2 CD320 CDKN2A CENPS CEP72 CETN1 CHD8 CHML CHMP1B CLDN7 CNPY2 COL1A1 CR2 CREM CTDP1 CTSZ CYP1A2 DHRS7 DNMT1 DSG2 DTNA DUS4L
EHD3 EID1 ELAVL1 EMC7 ESR1 ETF1 EYA1 FBXL12 FZD3 GOLGA1 GPR107 GTF2H2B H2BC4 H4C4 HAVCR1 HCK HIPK3 HNF4A HNF4G HNRNPH3 IL13RA1 INF2 ING1 ITGA2B ITGA4
ITSN1 JPT2 KAT8 KIR3DL1 LAP3 LRPAP1 METTL16 NABP1 NFATC3 NOS3 NOTCH1 NR3C1 NUDT7 PGRMC1 PHKB PPIL2 PRCP PWP1 RAD50 RNGTT RPAIN RPL28 SHCBP1L SMYD3 SYK
TAF1A TAFAZZIN TBC1D1 TBXA2R TGFB2 TPI1 TRAPPC3 TSKU UBE2C UBQLN2 ZNF512B ZWILCH ZWINT

Down-regulated or lower (89):
- ABCG1 (ATP binding cassette subfamily G member 1)
- ADAMTS9 (ADAM metallopeptidase with thrombospondin type 1 motif 9)
- ADCK2 (aarF domain containing kinase 2)
- ALX4 (ALX homeobox 4)
- AMACR (alpha-methylacyl-CoA racemase)
- AMBN (ameloblastin)
- ANK2 (ankyrin 2)
- ANO10 (anoctamin 10)
- ARFIP1 (ARF interacting protein 1)
- ARSL (arylsulfatase L)
- ASMT (acetylserotonin O-methyltransferase)
- ATXN7L1 (ataxin 7 like 1)
- BAHD1 (bromo adjacent homology domain containing 1)
- BBIP1 (BBSome interacting protein 1)
- BMP8B (bone morphogenetic protein 8b)
- BNIP3L (BCL2 interacting protein 3 like)
- CACNB1 (calcium voltage-gated channel auxiliary subunit beta 1)
- CACNB2 (calcium voltage-gated channel auxiliary subunit beta 2)
- CADM4 (cell adhesion molecule 4)
- CAPNS1 (calpain small subunit 1)
- CAPRIN1 (cell cycle associated protein 1)
- CASP1 (caspase 1)
- CCN2 (cellular communication network factor 2)
- CDK13 (cyclin dependent kinase 13)
- CENPC (centromere protein C)
- CEP135 (centrosomal protein 135)
- CEP85 (centrosomal protein 85)
- CERS6 (ceramide synthase 6)
- CFLAR (CASP8 and FADD like apoptosis regulator)
- CLUL1 (clusterin like 1)
- CORO2A (coronin 2A)
- CYP2A7 (cytochrome P450 family 2 subfamily A member 7)
- DAGLA (diacylglycerol lipase alpha)
- DALRD3 (DALR anticodon binding domain containing 3)
- DICER1 (dicer 1, ribonuclease III)
- DOCK6 (dedicator of cytokinesis 6)
- EID1 (EP300 interacting inhibitor of differentiation 1)
- EPB41L1 (erythrocyte membrane protein band 4.1 like 1)
- FAT1 (FAT atypical cadherin 1)
- FGFR2 (fibroblast growth factor receptor 2)
- GABRP (gamma-aminobutyric acid type A receptor subunit pi)
- GAR1 (GAR1 ribonucleoprotein)
- GNAL (G protein subunit alpha L)
- GNAT1 (G protein subunit alpha transducin 1)
- HAND2 (heart and neural crest derivatives expressed 2)
- HBQ1 (hemoglobin subunit theta 1)
- HIVEP2 (HIVEP zinc finger 2)
- HSPH1 (heat shock protein family H (Hsp110) member 1)
- IGFBP1 (insulin like growth factor binding protein 1)
- ITGB3 (integrin subunit beta 3)
- JMJD7 (jumonji domain containing 7)
- JPT2 (Jupiter microtubule associated homolog 2)
- KCNH1 (potassium voltage-gated channel subfamily H member 1)
- KXD1 (KxDL motif containing 1)
- LIPA (lipase A, lysosomal acid type)
- LPGAT1 (lysophosphatidylglycerol acyltransferase 1)
- LYRM1 (LYR motif containing 1)
- MELK (maternal embryonic leucine zipper kinase)
- NPEPL1 (aminopeptidase like 1)
- NPRL2 (NPR2 like, GATOR1 complex subunit)
- NR2F6 (nuclear receptor subfamily 2 group F member 6)
- OXA1L (OXA1L mitochondrial inner membrane insertase)
- PCM1 (pericentriolar material 1)
- PDIA6 (protein disulfide isomerase family A member 6)
- PFKL (phosphofructokinase, liver type)
- PHGDH (phosphoglycerate dehydrogenase)
- PMPCA (peptidase, mitochondrial processing subunit alpha)
- PNLIPRP2 (pancreatic lipase related protein 2 (gene/pseudogene))
- POLR1HASP (POLR1H antisense, pseudogene)
- RARB (retinoic acid receptor beta)
- RFC2 (replication factor C subunit 2)
- RUVBL1 (RuvB like AAA ATPase 1)
- RXYLT1 (ribitol xylosyltransferase 1)
- SERPINE1 (serpin family E member 1)
- ST3GAL6 (ST3 beta-galactoside alpha-2,3-sialyltransferase 6)
- SUGCT (succinyl-CoA:glutarate-CoA transferase)
- TAT (tyrosine aminotransferase)
- TERF2IP (TERF2 interacting protein)
- TGFB3 (transforming growth factor beta 3)
- TMEM109 (transmembrane protein 109)
- ZNF586 (zinc finger protein 586)
- ZNF839 (zinc finger protein 839)
- ZNF84 (zinc finger protein 84)
- ZNHIT1 (zinc finger HIT-type containing 1)
- ZNRF4 (zinc and ring finger 4)
- ZP2 (zona pellucida glycoprotein 2)
- ZPBP (zona pellucida binding protein)
- ZRSR2 (zinc finger CCCH-type, RNA binding motif and serine/arginine rich 2)
- ZZEF1 (zinc finger ZZ-type and EF-hand domain containing 1)
